Organism: Homo sapiens
Source: Enrichr library Drug Perturbations from GEO
Set type: genes differentially expressed after treatment with a drug or compound
Resource: http://www.ncbi.nlm.nih.gov/geo/

Up-regulated or higher (313):
ABCE1 ACTG1 ACTN1 ACTN4 ADAM10 ADAM9 ADRM1 AGL ALDOA AMIGO2 ANLN ANP32E ARL6IP1 ASPM ASXL2 ATP13A3 ATP1B1 ATP5PB ATP5PF BASP1 BZW1 C1QBP CAPZA1 CBFB CBX1
CCNA2 CCND1 CCNG1 CCNI CD164 CD2AP CD63 CD81 CDC42BPB CDC50A CDH2 CDH6 CDK2AP1 CDKN1B CERT1 CFL2 CHSY1 COX5A CPNE3 CRELD2 CSDE1 CTNNB1 CYCS DCAF6 DDB1
DDX3X DDX46 DDX5 DEK DHCR24 DHFR DPM1 DSG2 DSP DUSP6 DYNC2I2 DYNLT3 EID1 EIF3E EIF3I EIF3L EIF4G2 EMC4 EMP1 EPCAM ERH EZR FAT1 FAT2 FBLN5
FBN2 FHL2 FIBP FMR1 FXR1 FYTTD1 FZD6 GABARAP GABARAPL2 GARS1 GCH1 GDI2 GGCT GINS1 GJA1 GMFB GNG10 GTF2IP1 GTF3C6 H4C3 HACD2 HACD3 HAPLN3 HDGF HEBP2
HIF1A HIGD1A HLTF HMGB1 HMGN3 HNRNPA3 HNRNPAB HNRNPH1 HNRNPK HNRNPUL1 HSP90AA1 HSP90AB1 IGFBP2 IGFBP3 IRF2BPL ISOC1 ITGAV ITM2B IVNS1ABP JUP KDELR1 KIF11 KIF5B KLF10 KPNA2
KPNA3 KTN1 LAMB3 LAPTM4B LBR LMNB1 LOC100505650 LOC100510649 LOC728825 LPCAT1 LUZP6 LYPLA1 MAGEA3 MAL2 MAP3K1 MATR3 MED13 MEPCE MEST MICU2 MOB1B MORF4 MORF4L1 MT-ATP6 MT-CO1
MT-ND2 MT-ND3 MZT1 NAA50 NAE1 NAP1L1 NBPF10 NBPF14 NCKAP1 NCOA4 NDUFAB1 NEK7 NMD3 NME1 NORAD NPIPB5 NPM1 NPTN NUDT3 OSBPL8 PABPC1 PABPC3 PARP1 PDCD10 PFN1
PFN2 PGAM1 PHACTR2 PHF6 PHLDA1 PIK3R3 PJA2 PLK2 PLS1 PLS3 PNRC2 POM121C PPDPF PPP1CB PPP1CC PPP1R15B PRKAR1A PRNP PRPF8 PSMA4 PSMC6 PTGES3 PTP4A1 PTPRO RAB1A
RAB1B RAB5IF RAB6C RACGAP1 RAD21 RAI14 RBM3 RDX RFK RNF11 RPL11 RPL27 RPL30 RPL36AL RPL37A RPL38 RPL39 RPL4 RPL5 RPL7 RPL7L1 RPL8 RPS14P3 RPS2 RPS20
RPS4X RTN3 RUMY4 S100A10 S100A11 S100A16 SCAF8 SCOC SDCBP SEC23A SEMA3C SERBP1 SET SETD1B SETP4 SFPQ SGPP1 SH3BGRL SLC26A2 SLC34A2 SLC38A1 SLC38A2 SLC39A10 SLC39A6 SLC5A3
SLIRP SLTM SMNDC1 SMS SNAPIN SNX18 SPCS1 SPIN1 SPIN4 SPTSSA SRP14 SRP9 SRRM1 SRSF9 SSR1 ST13 STAG2 STARD7 STAU1 SUB1 SUMO2 SYPL1 TBL1XR1 TCEAL9 TCP1
TM9SF2 TMA7 TMEM123 TMEM167A TMPO TMSB4X TMX1 TOB1 TOP2B TPX2 TRAM1 TRMT5 TSPAN13 TTC19 TTC3 TWSG1 UBA3 UBC UBE2D2 UBE2E1 UGDH UQCRB UQCRC1 VDAC1 VRK1
XRCC6 YBX1 YBX3 YES1 YWHAE YWHAG YWHAZ ZBTB44 ZDHHC20 ZFP36L1 ZNF146 ZNF367 ZRANB2

Down-regulated or lower (287):
RPS23, DENND10P1, RPS28, RPL18, ATXN7L3, TUBB4B, NICOL1, RHOC, NPC2, CISD1, TSPAN1, RPL15, TRIM43B, RPS3, MRPL17, MT-CO2, S100A6, C12orf57, NOP10, ANXA2, MRPL36, BDH2, RPL34, HARS1, ERP29,
RPL35, PPM1G, CLK2, NONO, CCT4, MT2A, CALM2, TSPAN6, COX7A2, RPS9, DYNLT2B, VPS52, SNHG32, HINT1, NDUFB5, RPS6, TSEN34, RPA3, MSX1, H3-3B, DBI, UBE2S, UQCR11, QARS, RPL19,
COA3, MRPL27, NDUFB4, UQCR10, TSTD1, TXNDC17, MRPL58, TUBA3C, ATP5F1B, ACADVL, GPX1, CEBPB, NEDD8, PHF5A, SELENOH, ATRAID, CDK4, RPL13A, DUT, RAB34, MRPS21, NFKBIA, BOLA2, CHCHD2, MAN2B1,
GOT2, TOMM7, UFC1, TUBB3, STRA13, ATP1B3, COX6A1, COX6C, PIMREG, YWHAB, RPL3, EEF1G, RPS19, NDUFA12, UXT, TXNRD1, CDH3, FAM162A, RPL7A, TMSB10, RPS8, RNPEP, ACTB, RPL13AP6, SLC25A5,
CIAO2B, ATXN10, MIF, IFITM3, SLC25A6, CBR1, PTMA, SUMO3, ATP5MJ, PPIA, POLR2I, SRSF7, YIF1A, EIF3H, RPS15, SMIM26, SRXN1, UQCRQ, BLOC1S5, PLXNB2, AHSA1, SSR4, LGALS3, RPL13, COXFA4,
COMMD6, SOD1, LAMP1, PTDSS1, PHB1, GSTP1, C19orf53, SNHG6, CYC1, PSMB4, RPL32, PTMAP5, NOMO2, NDUFS3, RAB13, KRT18, RPLP2, AKR1C3, ATF4, SNHG8, BOLA3, COX14, RPL22L1, GNG5, SDHAP1,
MEOX1, FTH1P5, GTF2H3, KLHDC2, ALYREF, MT-ND4, DDX47, SRSF2, COX6B1, BEX3, THOC3, RPS17, LOC100507328, FOLR1, RRAS, WDR83OS, TRMT112, RPSA, DHX9, HLA-A, HNRNPR, GLTP, SEMA4B, AGR2, ROMO1,
PRDX1, EIF4A3, HLA-C, BTF3, TBCA, MCM3, RPN2, PTRHD1, COX5B, LSM7, TPD52L1, MRPS33, BRI3BP, B2M, ANXA1, NDUFS2, RPS3A, NSUN5, SNRPF, AP2S1, PGK1, RPL36A, CHCHD10, SLPI, MIR1244-3,
MIEN1, HSPB1, PSMA6, VDAC3, DYNLT1, UBA52, ALDH3A2, MSRB1, MRPL49, NDUFA13, WDR54, FTL, MT-ND6, SAT1, PSAP, IER2, ZFAS1, GLB1, CHCHD1, CSTB, COX8A, RBM4, LGALS1, ATIC, NHP2,
PFDN5, HSPA8, MRFAP1L1, MT1HL1, RPL22, POLR2H, TXNIP, LAMTOR1, TMEM106C, H2BC12, FAU, TNFRSF12A, MRPL34, RPS29, CWC15, RPS18, TUBB, ENO1, SMIM19, MRPL9, CRIP2, APLP1, S100A13, PGM1, NDUFB2,
NEURL1B, RPS21, PPIB, BNIP3L, RPLP0, SERINC3, CYB5R3, ANP32B, HERPUD1, RPL21, MGST2, GAPDH, COX4I1, SNRPC, TUBA1C, SELENOK, ATP5MC3, ANXA2P2, SDC4, NAXD, CCDC51, AKR1B1, ZMPSTE24, TMEM139, EIF2AK1,
UQCRH, MICU1, VDAC2, MYL12A, MARCKSL1, EIF2D, DDX39A, RAN, ECI1, APOO, STT3A, MALAT1

Gene set: Bisphenol A 6623 human GSE17624 sample 2662
Study: GSE17624
